# CPC017 MCF7 6H-cyclosporin a-10.0

Organism: Homo sapiens
Source: Enrichr library LINCS L1000 Chem Pert
Set type: genes differentially expressed after treatment with a drug or compound
Resource: https://clue.io/

Up-regulated or higher (52):
- ABHD4 (abhydrolase domain containing 4, N-acyl phospholipase B)
- ACOX1 (acyl-CoA oxidase 1)
- ACP1 (acid phosphatase 1)
- ACTN2 (actinin alpha 2)
- ADAM10 (ADAM metallopeptidase domain 10)
- ADH5 (alcohol dehydrogenase 5 (class III), chi polypeptide)
- AKR1C2 (aldo-keto reductase family 1 member C2)
- APOL5 (apolipoprotein L5)
- ATP11B (ATPase phospholipid transporting 11B (putative))
- ATXN2L (ataxin 2 like)
- BLNK (B cell linker)
- BMP10 (bone morphogenetic protein 10)
- BUB1 (BUB1 mitotic checkpoint serine/threonine kinase)
- C1orf35 (chromosome 1 open reading frame 35)
- C1orf56 (chromosome 1 open reading frame 56)
- C5 (complement C5)
- CCL25 (C-C motif chemokine ligand 25)
- CD40 (CD40 molecule)
- CDKL1 (cyclin dependent kinase like 1)
- CFAP410 (cilia and flagella associated protein 410)
- CLDN15 (claudin 15)
- CNTN1 (contactin 1)
- CPN2 (carboxypeptidase N subunit 2)
- CPSF7 (cleavage and polyadenylation specific factor 7)
- CRTAC1 (cartilage acidic protein 1)
- CRTAP (cartilage associated protein)
- CYP2J2 (cytochrome P450 family 2 subfamily J member 2)
- CZIB (CXXC motif containing zinc binding protein)
- DAG1 (dystroglycan 1)
- DECR2 (2,4-dienoyl-CoA reductase 2)
- DHRS2 (dehydrogenase/reductase 2)
- DNMT3L (DNA methyltransferase 3 like)
- ELAC2 (elaC ribonuclease Z 2)
- EPN2 (epsin 2)
- ERMP1 (endoplasmic reticulum metallopeptidase 1)
- ETV5 (ETS variant transcription factor 5)
- FBN1 (fibrillin 1)
- FDFT1 (farnesyl-diphosphate farnesyltransferase 1)
- FOXE1 (forkhead box E1)
- FRS3 (fibroblast growth factor receptor substrate 3)
- GDI2 (GDP dissociation inhibitor 2)
- GP9 (glycoprotein IX platelet)
- ITGB5 (integrin subunit beta 5)
- MCOLN1 (mucolipin TRP cation channel 1)
- PLS1 (plastin 1)
- POLE2 (DNA polymerase epsilon 2, accessory subunit)
- PRB1 (proline rich protein BstNI subfamily 1)
- PRKAG2 (protein kinase AMP-activated non-catalytic subunit gamma 2)
- PUM2 (pumilio RNA binding family member 2)
- RPA2 (replication protein A2)
- SSBP2 (single stranded DNA binding protein 2)
- TPM1 (tropomyosin 1)

Down-regulated or lower (23):
- AASS (aminoadipate-semialdehyde synthase)
- ADRA1A (adrenoceptor alpha 1A)
- ATP2B1 (ATPase plasma membrane Ca2+ transporting 1)
- ATXN10 (ataxin 10)
- CD8B (CD8 subunit beta)
- CDC27 (cell division cycle 27)
- EXT1 (exostosin glycosyltransferase 1)
- IL16 (interleukin 16)
- IMPG1 (interphotoreceptor matrix proteoglycan 1)
- INO80B (INO80 complex subunit B)
- INPP5B (inositol polyphosphate-5-phosphatase B)
- IPO9 (importin 9)
- IRF5 (interferon regulatory factor 5)
- ITCH (itchy E3 ubiquitin protein ligase)
- KRT5 (keratin 5)
- LINC01565 (long independently transcribed non-coding RNA 1565)
- NR4A3 (nuclear receptor subfamily 4 group A member 3)
- NUDT21 (nudix hydrolase 21)
- PIP4K2A (phosphatidylinositol-5-phosphate 4-kinase type 2 alpha)
- WASHC3 (WASH complex subunit 3)
- YRDC (yrdC N6-threonylcarbamoyltransferase domain containing)
- ZNF821 (zinc finger protein 821)
- ZNF83 (zinc finger protein 83)
